Gene list: CPC006 MCF7 6H-BRD-K05649647-20.0
Species: Homo sapiens
Database: Enrichr library LINCS L1000 Chem Pert
Set type: genes differentially expressed after treatment with a drug or compound
Resource: https://clue.io/

Up-regulated or higher (106):
GYG2, CBLL1, FSCN1, FBXL12, CFH, APOL3, PLPBP, ACP2, CDHR1, GYG1, ENSA, RPA2, BTF3P11, COCH, KDSR, GDI2, ANGPT2, TRMO, YJU2, ARHGAP28, FDFT1, CREB1, BAHCC1, GADD45A, EPN2,
ACLY, IL16, CHST5, FXYD5, CYLD, SSBP2, FABP1, CRTAP, CZIB, DNMT3L, EZH1, CLEC7A, SDHAF3, APOL5, ATXN1, PLS1, AKR1C2, ADH1B, BBLN, EIF3M, FOXE1, BAZ2A, HDAC5, CFAP410, CPD,
DLEC1, CNTN1, CCDC144A, ANP32A, FOXF1, PLCE1, RADX, ETV5, POLE2, ACSF2, HCRTR2, FAM13B, ACP1, COQ8A, CDKL1, HDAC1, PRPF18, IFT122, COQ8B, ARIH1, FZD6, C2CD5, PRKAG2, TPM1, EPAS1,
CREBL2, PGGHG, CEP76, C5, TMEM39B, ARHGAP33, CORIN, TIGAR, CYP2E1, DPM2, KIF1B, ALDH7A1, HBB, DGLUCY, UCP3, FRS3, ERLIN1, BAP1, CCL25, ACTN2, HERC6, XK, ANPEP, CXCL11, ASRGL1,
FBN1, BRD3OS, DHX9, GID8, ATP11B, MCOLN1

Down-regulated or lower (45):
COL11A2, BLK, ANKRA2, DNAJC1, HFE, MELK, HUNK, ANKRD12, BEX4, C2orf68, BNC2, LILRB3, PDLIM2, BABAM2, NQO1, LINC01565, CADM4, C2orf72, HTRA2, HLF, AKT3, CLCN4, APRT, BCLAF1, CD81,
COPB2, CHD4, APC2, CENPC, ANKRD2, DKC1, EFR3B, EML3, BMP15, CACTIN, DR1, ABCF3, PCM1, CXCR3, BSPRY, NOSIP, HLA-DMA, CBFA2T2, CXCR1, ICAM3
